# Trametinib (DMSO_Panc 03.27

Organism: Homo sapiens
Source: Harmonizome dataset Tahoe Therapeutics Tahoe 100M Perturbation Atlas
Set type: drug perturbation
Association: gene-drug perturbation associations by differential expression of gene following drug perturbation
Measurement: gene expression by RNA-seq

Trametinib (DMSO perturbation in Panc 03.27 cell line (Tahoe Therapeutics)

Increased expression (100):
EPS8 DLG1 PARP14 KRT17 FNDC3B RNF213 ANLN BIRC3 NAMPT ARRDC3 EEF1A1 KDM6A DSPP EFNA5 HNRNPA1 XPO1 TNIP1 MX1 TOP2A OGA DSCAM TRIO ZFAND3 RUNX1 DPYD
UBR5 SAMD12 B2M HIF1A CTNND1 STK24 VAPA LYN ETV6 RBM39 ZNF292 TNFAIP2 TNFSF10 HNRNPA2B1 HSPA5 HMGB2 MYH9 FCHSD2 HUWE1 GOLGA4 DST BBX STAT1 ZC3HAV1 EIF4G2
CKAP5 WARS1 KRT18 CFB PHC3 CD47 NIPBL CD2AP USP9X NCKAP1 PCBP2 FHIP1A ARHGEF12 B4GALT5 ZNF148 WWC1 GPRC5A SMC4 TFG SREK1 ADAR ECT2 MAP3K1 HSP90AB1 ANXA1
PHLDB2 ZDHHC20 MED13L PTK2 MUC4 PCLO ADAM9 PABPC1 IFI44 SHROOM3 DENND4C SPAG9 THBS1 NEK7 CANX TMEM123 RABGAP1L PHF21A EXT1 APLP2 SMCHD1 SPTBN1 NPM1 ELF2 GALNT2

Decreased expression (100):
- ITGA2 (integrin subunit alpha 2)
- GAPDH (glyceraldehyde-3-phosphate dehydrogenase)
- LMO7 (LIM domain 7)
- HMGA1 (high mobility group AT-hook 1)
- LAMA4 (laminin subunit alpha 4)
- F3 (coagulation factor III, tissue factor)
- TMSB10 (thymosin beta 10)
- CD44 (CD44 molecule (IN blood group))
- EMP1 (epithelial membrane protein 1)
- EGR1 (early growth response 1)
- LAMB3 (laminin subunit beta 3)
- INTS6 (integrator complex subunit 6)
- FN1 (fibronectin 1)
- LAMC2 (laminin subunit gamma 2)
- DCBLD2 (discoidin, CUB and LCCL domain containing 2)
- NDRG1 (N-myc downstream regulated 1)
- ACTG1 (actin gamma 1)
- INPP4B (inositol polyphosphate-4-phosphatase type II B)
- CDCP1 (CUB domain containing protein 1)
- SMURF2 (SMAD specific E3 ubiquitin protein ligase 2)
- SVIL (supervillin)
- ZSWIM6 (zinc finger SWIM-type containing 6)
- HERC4 (HECT and RLD domain containing E3 ubiquitin protein ligase 4)
- ITGA3 (integrin subunit alpha 3)
- CCND1 (cyclin D1)
- FOSL1 (FOS like 1, AP-1 transcription factor subunit)
- BACE2 (beta-secretase 2)
- SERPINB1 (serpin family B member 1)
- HDAC9 (histone deacetylase 9)
- EGFR (epidermal growth factor receptor)
- FTL (ferritin light chain)
- SYT14 (synaptotagmin 14)
- IL1RAP (interleukin 1 receptor accessory protein)
- PDLIM5 (PDZ and LIM domain 5)
- SYNGAP1 (synaptic Ras GTPase activating protein 1)
- HMGA2 (high mobility group AT-hook 2)
- ARHGAP5 (Rho GTPase activating protein 5)
- SOX4 (SRY-box transcription factor 4)
- SH3KBP1 (SH3 domain containing kinase binding protein 1)
- THSD4 (thrombospondin type 1 domain containing 4)
- RAB7A (RAB7A, member RAS oncogene family)
- ITGA6 (integrin subunit alpha 6)
- LOC102724023 (glutamine amidotransferase class 1 domain containing 3B)
- TPM4 (tropomyosin 4)
- AREG (amphiregulin)
- MT2A (metallothionein 2A)
- SIPA1L3 (signal induced proliferation associated 1 like 3)
- RPS6 (ribosomal protein S6)
- ERRFI1 (ERBB receptor feedback inhibitor 1)
- FUT8 (fucosyltransferase 8)
- LOC112694756 (uncharaterized LOC112694756)
- SLC35F3 (solute carrier family 35 member F3)
- DOCK9 (dedicator of cytokinesis 9)
- S100A6 (S100 calcium binding protein A6)
- PLSCR1 (phospholipid scramblase 1)
- SACK1A (scaffolding CK1 anchoring protein A)
- CLDN4 (claudin 4)
- MYEOV (myeloma overexpressed)
- AKAP12 (A-kinase anchoring protein 12)
- G0S2 (G0/G1 switch 2)
- EFNB2 (ephrin B2)
- BCL2L1 (BCL2 like 1)
- TGM2 (transglutaminase 2)
- ABTB2 (ankyrin repeat and BTB domain containing 2)
- ITGBL1 (integrin subunit beta like 1)
- MELTF (melanotransferrin)
- ADAMTS9 (ADAM metallopeptidase with thrombospondin type 1 motif 9)
- MACF1 (microtubule actin crosslinking factor 1)
- LIPH (lipase H)
- GNAS (GNAS complex locus)
- SEMA3A (semaphorin 3A)
- ARHGAP18 (Rho GTPase activating protein 18)
- FLNB (filamin B)
- BLZF1 (basic leucine zipper nuclear factor 1)
- MAML3 (mastermind like transcriptional coactivator 3)
- GULP1 (GULP PTB domain containing engulfment adaptor 1)
- TGFA (transforming growth factor alpha)
- ANKRD1 (ankyrin repeat domain 1)
- SOX9 (SRY-box transcription factor 9)
- BCAR3 (BCAR3 adaptor protein, NSP family member)
- THRB (thyroid hormone receptor beta)
- POTEF (POTE ankyrin domain family member F)
- ANXA2 (annexin A2)
- MPRIP (myosin phosphatase Rho interacting protein)
- OSMR (oncostatin M receptor)
- LRRFIP1 (LRR binding FLII interacting protein 1)
- SLC2A1 (solute carrier family 2 member 1)
- RPS5 (ribosomal protein S5)
- MAML2 (mastermind like transcriptional coactivator 2)
- FOS (Fos proto-oncogene, AP-1 transcription factor subunit)
- RPL34 (ribosomal protein L34)
- TBC1D8 (TBC1 domain family member 8)
- AGO2 (argonaute RISC catalytic component 2)
- GATAD2A (GATA zinc finger domain containing 2A)
- RASAL2 (RAS protein activator like 2)
- PITPNC1 (phosphatidylinositol transfer protein cytoplasmic 1)
- CARD11 (caspase recruitment domain family member 11)
- RPS20 (ribosomal protein S20)
- PHLDA1 (pleckstrin homology like domain family A member 1)
- TIMP2 (TIMP metallopeptidase inhibitor 2)
